Organism: Homo sapiens
Source: CM4AI KOLF21J CRISPRi Gene Perturbation Atlas, Harmonizome

Up-regulated genes (247):
PGAM4 LAMB3 GML POTEI PTGER1 MEIS3 NXF1 PRB2 MIA GPR37L1 TECRL ARLN EBF2 LPIN2 TMEM215 RBBP5 KLK11 CPLX1 AGAP4 OR2AG1 RAB24 MAGT1 INSM1 CRH FATE1
SPDYC UFSP1 TPTE THBD ELL GPAT2 P2RX3 OXT RPE NME8 PDIA2 F2RL3 WNT9B ZNF541 IGSF6 NFATC1 H2AC16 ALKBH1 PATE1 KCNK16 ANKFN1 LRRC8E LRRC19 SMARCA5 BAZ2A
BRAP NOLC1 ADAM33 SPINT3 RNF222 CKAP5 SLC2A10 EFCAB12 UMOD COL23A1 KCNC3 CLDN34 TDRD10 SLC28A3 CERKL ABTB1 CD34 GLB1L PPP1R3C GPR151 KRTAP13-4 PTPRQ SCARB2 ZGLP1 BIRC3
DIO1 SPAM1 PRSS21 ABCA8 LIF MAGEB17 HBG2 SP6 UBQLNL HNF1B CPSF4 CFHR3 PCDHGA7 WDR31 NTN5 ICAM2 TGM6 LIX1 U2AF1 PRDM1 TUBB1 SYT13 C2CD4D RASA4B MYLK2
TSPAN8 CHADL GPRC6A COL11A2 PCDHB10 ITK LRRC73 RNASEL IRX4 NPSR1 OR4E2 TRIM72 TOP1 PCDHB13 ADGRA2 SLC46A1 SAXO3 PTGER3 ZNF831 ARHGAP36 MRPL53 HMX1 ODAD1 SPDEF DCUN1D4
RHOXF2 SIAH3 RIDA CD68 C11orf96 FOXD1 SAMD12 CYTH1 NPB GABRB1 TICAM1 GBA3 LRRC75B ABLIM3 SLC44A4 FADS3 ENPP3 C1orf216 CYP2C8 UGT2B4 NRN1 SNUPN PRSS33 BFSP2 TM4SF20
CCDC187 RDH16 MT1M FZD9 PRKAB2 PHLPP1 ARL17A PABPC1L2A SPDYE6 CD226 CWF19L2 GIP GNG8 TBCD KCNIP1 HBA1 PSORS1C2 OOSP4B ZMYND10 SLC22A6 MOXD1 PRSS53 PKD2L1 SYCE3 METTL21C
CYP17A1 MAP3K7CL FGD2 ABCA13 ENO1 NCR3 IPO13 THEM6 CLDN6 EN1 IKBKG PRDM12 ST6GALNAC2 GOLGA8H UBXN8 CABP2 ZBED5 ETFBKMT SCIN HJV RMI2 CIMAP1D ARHGAP22 OR2A14 THSD1
CABP4 EIF3E ADGB NPIPA6 TMEM269 PCARE ACTA1 DCUN1D2 TMEM196 MAEL HAT1 TSSC4 LRRC74B PSKH1 CD6 SLC7A5 OIT3 PPM1M CST1 CD70 KHSRP DNAJC28 DUSP18 OPRL1 VTN
DOK7 COL7A1 ABI3 TIGIT NUGGC TTC22 ALAS2 STRC KCNH4 ELL3 SERTM2 HMGB1 ATP6V1F ARHGEF38 PPP1CC ERVV-2 C5orf47 APBB1IP NAPB FPR2 C5AR2 LTF

Silenced gene: TMEM102
